Organism: Homo sapiens
Source: Harmonizome dataset Tahoe Therapeutics Tahoe 100M Perturbation Atlas
Set type: drug perturbation
Association: gene-drug perturbation associations by differential expression of gene following drug perturbation
Measurement: gene expression by RNA-seq

Increased expression (100):
PDE4B, SSBP2, NAMPT, PTMA, AHNAK, KDM3A, RTN4, HDAC9, RHOA, SCD, ANXA1, HSPA5, ZFAND3, CDC73, TMSB4X, NCKAP1, MAST2, HSPA8, MEF2A, IBTK, RAB27B, AHCYL2, PDE4D, ANK2, FMN1,
HSP90AB1, CD55, INPP4B, ANKRD11, KMT2E, CTNNA1, CREB5, GSK3B, MKI67, PGK1, YWHAZ, ITGA6, HNRNPU, ERO1A, CCDC68, CALM2, MDM2, ZNF292, GLI2, ABTB2, XPO1, ERC2, TPT1, ABI1, ITGB1,
ZEB1, SESN2, ZBTB10, GALNT5, SOX6, SYNE2, ARL6IP1, DYRK1A, PLEKHB2, SPTBN1, BACH2, ADAM9, ELF2, RHEB, PDGFC, PLCE1, PPP2R2A, CNOT6L, PPP1R15A, CTNNB1, ATRX, SMG1, DIAPH3, MSI2, NPM1,
KDM6A, GARS1, HOOK2, MYH9, CAMTA1, H1-4, SLC3A2, PDCD6IP, CLIP1, GPBP1, TFG, HMGB2, APP, RAD21, CAMK2D, KMT2C, HSP90AA1, MTMR3, KANK1, KLF6, BCLAF1, WARS1, ACSL3, ZMIZ1, EIF4A2

Decreased expression (100):
- GAPDH (glyceraldehyde-3-phosphate dehydrogenase)
- VCL (vinculin)
- ENOX1 (ecto-NOX disulfide-thiol exchanger 1)
- CPED1 (cadherin like and PC-esterase domain containing 1)
- NFAT5 (nuclear factor of activated T cells 5)
- NBEA (neurobeachin)
- CITED2 (Cbp/p300 interacting transactivator with ED-rich tail 2)
- PKM (pyruvate kinase M1/2)
- MINDY2 (MINDY lysine 48 deubiquitinase 2)
- CRIM1 (cysteine rich transmembrane BMP regulator 1)
- POTEF (POTE ankyrin domain family member F)
- IMMP2L (inner mitochondrial membrane peptidase subunit 2)
- RBMS3 (RNA binding motif single stranded interacting protein 3)
- NPAS2 (neuronal PAS domain protein 2)
- ACTG1 (actin gamma 1)
- TXNRD1 (thioredoxin reductase 1)
- ADAM10 (ADAM metallopeptidase domain 10)
- NCEH1 (neutral cholesterol ester hydrolase 1)
- GOLGA4 (golgin A4)
- DPYD (dihydropyrimidine dehydrogenase)
- CAMKMT (calmodulin-lysine N-methyltransferase)
- SLC38A2 (solute carrier family 38 member 2)
- PHLDA1 (pleckstrin homology like domain family A member 1)
- B3GALT1 (beta-1,3-galactosyltransferase 1)
- AGAP1 (ArfGAP with GTPase domain, ankyrin repeat and PH domain 1)
- HSP90B1 (heat shock protein 90 beta family member 1)
- LOC112694756 (uncharaterized LOC112694756)
- SMYD3 (SET and MYND domain containing 3)
- PFN1 (profilin 1)
- SHC1 (SHC adaptor protein 1)
- CCND1 (cyclin D1)
- LOXL3 (lysyl oxidase like 3)
- TEAD1 (TEA domain transcription factor 1)
- PRELID2 (PRELI domain containing 2)
- GCNT1 (glucosaminyl (N-acetyl) transferase 1)
- P4HB (prolyl 4-hydroxylase subunit beta)
- MAP3K14 (mitogen-activated protein kinase kinase kinase 14)
- FLNB (filamin B)
- CACNB4 (calcium voltage-gated channel auxiliary subunit beta 4)
- GBE1 (1,4-alpha-glucan branching enzyme 1)
- RPS6 (ribosomal protein S6)
- EZR (ezrin)
- TTC3 (tetratricopeptide repeat domain 3)
- FOXP1 (forkhead box P1)
- RPL35A (ribosomal protein L35a)
- STAT1 (signal transducer and activator of transcription 1)
- ZCCHC7 (zinc finger CCHC-type containing 7)
- SERPINB1 (serpin family B member 1)
- TAS2R14 (taste 2 receptor member 14)
- EGFR (epidermal growth factor receptor)
- RBPJ (recombination signal binding protein for immunoglobulin kappa J region)
- NFIA (nuclear factor I A)
- EVI5 (ecotropic viral integration site 5)
- TASOR2 (transcription activation suppressor family member 2)
- PPP3CA (protein phosphatase 3 catalytic subunit alpha)
- KIAA1958 (KIAA1958)
- USP34 (ubiquitin specific peptidase 34)
- SBF2 (SET binding factor 2)
- MGAT5 (alpha-1,6-mannosylglycoprotein 6-beta-N-acetylglucosaminyltransferase)
- LATS2 (large tumor suppressor kinase 2)
- TMEM14B (transmembrane protein 14B)
- BIRC6 (baculoviral IAP repeat containing 6)
- PTPRG (protein tyrosine phosphatase receptor type G)
- SPRY1 (sprouty RTK signaling antagonist 1)
- S100A6 (S100 calcium binding protein A6)
- DLG1 (discs large MAGUK scaffold protein 1)
- AMOTL2 (angiomotin like 2)
- SPRY4 (sprouty RTK signaling antagonist 4)
- DUSP6 (dual specificity phosphatase 6)
- GPHN (gephyrin)
- PTPN14 (protein tyrosine phosphatase non-receptor type 14)
- RALGAPA2 (Ral GTPase activating protein catalytic subunit alpha 2)
- TNFRSF11B (TNF receptor superfamily member 11b)
- EEF2 (eukaryotic translation elongation factor 2)
- TBC1D22A (TBC1 domain family member 22A)
- CDC42BPA (CDC42 binding protein kinase alpha)
- PLEKHA4 (pleckstrin homology domain containing A4)
- DDAH1 (dimethylarginine dimethylaminohydrolase 1)
- RFX7 (regulatory factor X7)
- CAMK1D (calcium/calmodulin dependent protein kinase ID)
- ALDH3A2 (aldehyde dehydrogenase 3 family member A2)
- DSTN (destrin, actin depolymerizing factor)
- ATRN (attractin)
- TAF1D (TATA-box binding protein associated factor, RNA polymerase I subunit D)
- CALU (calumenin)
- PDIA3 (protein disulfide isomerase family A member 3)
- ATM (ATM serine/threonine kinase)
- MLLT3 (MLLT3 super elongation complex subunit)
- AHI1 (Abelson helper integration site 1)
- MBD5 (methyl-CpG binding domain protein 5)
- ONECUT2 (one cut homeobox 2)
- RBMS2 (RNA binding motif single stranded interacting protein 2)
- SPRED1 (sprouty related EVH1 domain containing 1)
- TRIM24 (tripartite motif containing 24)
- DDX17 (DEAD-box helicase 17)
- RPL9 (ribosomal protein L9)
- MYO1E (myosin IE)
- OSMR (oncostatin M receptor)
- ARF4 (ARF GTPase 4)
- ZNF638 (zinc finger protein 638)

Gene list: Pitavastatin (Calcium)_SNU-1
Pitavastatin (Calcium) perturbation in SNU-1 cell line (Tahoe Therapeutics)
